GRB10
Homo sapiens, Harmonizome dataset LINCS L1000 CMAP CRISPR Knockout Consensus Signatures

growth factor receptor-bound protein 10. The product of this gene belongs to a small family of adapter proteins that are known to interact with a number of receptor tyrosine kinases and signaling molecules. This gene encodes a growth factor receptor-binding protein that interacts with insulin receptors and insulin-like growth-factor receptors. Overexpression of some isoforms of the encoded protein inhibits tyrosine kinase activity and results in growth suppression. This gene is imprinted in a highly isoform- and tissue-specific manner, with expression observed from the paternal allele in the brain, and from the maternal allele in the placental trophoblasts. Alternatively spliced transcript variants encoding different isoforms have been identified. [provided by RefSeq, Oct 2010] (NCBI Entrez Gene Database, 2887)

Link: https://ncbi.nlm.nih.gov/gene/2887
Set type: gene perturbation
Association: gene-gene associations by differential expression of gene A following perturbation of gene B
Measurement: gene expression by L1000 assay

Increased expression (248):
IRS2, DNAJA3, SLIT2, EPHB2, LGR5, RPS4Y1, CCND1, NVL, NRGN, SELL, FAM171A1, SYBU, PTGS2, ATP1A1, SLC26A3, IL27RA, HOXB6, BPHL, ENC1, TGFBI, MOXD1, ENO2, NFATC3, PIN1, ABCC4,
DLX2, DMBT1, BTG3, MED1, ZNF468, TMC5, SOAT1, BRD4, FABP1, TMPRSS2, NEDD9, GRB7, ATP10B, CA2, SMAD6, PRKCB, CHEK1, PTCH1, HELLS, F13A1, ID2, ITPR3, CCL13, NR2F2, ATAD2,
CLCA1, FAM120A, RNF167, LAMP3, PRPF4, COLEC12, GANAB, LMO3, MIA, CDC45, NR4A2, PIK3R1, LGALS13, PSMD3, CYP1B1, TMSB15A, MAB21L2, RGS1, ADH1B, FGG, TOX3, CXADR, HPGD, ODAM, NID1,
TYMS, CDCA4, ANP32B, FOXE1, TNC, NETO2, CCNF, SFTPA2, ABHD4, CHP1, ALCAM, GPA33, CS, TPSAB1, MARCO, CCNI, IARS1, TTC3, SFTPC, MRPL36, CD46, NCKAP1, NMT2, CYP1A1, GLO1,
SRPRA, OTULINL, CASC3, ERAP1, ADORA2B, RHOA, KIF5B, PRKCA, PRP4K, CFTR, FCGR2B, TRIM2, ZG16, SKIC8, FSD1, BCAR3, SHCBP1, MSL1, RBPJ, S100B, ELP1, LRRFIP1, SPEN, DUSP2, TSPAN8,
DEK, EIF5A, TOP2A, RIPK4, GDE1, NONO, EGR3, MAP2K1, PLCB3, SERPIND1, CDHR1, CPOX, EFNB3, ITGAM, IFI44, KIF23, CD2, SPRED2, PUF60, PLSCR3, SFTPD, TNFSF13B, PAK1, SRM, NUP160,
CHRNA3, LIG1, PI4KA, NPY, GNAS, AK5, THOC2, P2RY14, CCL4, SLC25A5, STIL, CASP2, PDE3B, DEGS1, EHHADH, ANXA11, FASN, UBE2C, IL2RB, PDPK1, SNCA, PHB2, JUND, DCLRE1B, GSPT1,
MAST3, VPS28, CCL8, RPN2, CLEC4A, ATP8A1, APMAP, CDK12, CDH17, SF3B4, ITGB3, PPP4R3A, ITPKA, TAPBP, SRSF11, THAP12, SYT1, RELN, NEDD4L, CPSF1, GNPTAB, EMX2, ADI1, AMDHD2, NUTF2,
GSDMB, PXN, PCGF2, NR3C2, ECI2, SLAMF1, FBXW7, ASF1B, B4GALT3, TRMT5, CLPX, DMD, RGS2, RAMP1, POLE2, PLP1, RRP15, SCRIB, HIVEP1, LAMA4, ADAR, ADAMTS3, HSD17B2, GTF3C4, ZNF239,
STARD7, CENPE, FCGR2A, HMGN2, BCL2A1, ESYT1, GSTZ1, ADIPOQ, DAPK1, MMP12, AKR1D1, U2AF1, CITED2, TLR4, CYBRD1, LPIN2, CGRRF1, C9, EFNA5, CHERP, IL18RAP, CARHSP1, SERHL2

Decreased expression (250):
CLU, GRB10, MAP7, GATM, GNG11, KCNJ16, GAPDH, KRT13, CHAC1, AGT, CXCL5, MGP, BBOX1, CLDN10, RBM34, AQP1, S100P, TM4SF1, LTF, AUTS2, RGS5, SERPINB5, SPRR3, BHLHE41, SERPINB2,
VWF, PLXNC1, PBX1, CSRP2, SLC2A5, VAV3, KLK11, IFI27, PODXL, KRT15, VCAM1, ALDH1A1, ALDH3A1, THBS2, TNS3, STC2, HMGCS1, CA12, KRT19, SFRP4, FGFR3, SLC38A1, TCF4, TNFRSF21, CALB1,
ADIRF, FAM107A, BTF3P11, SEL1L3, MNAT1, H2BC5, HSPB8, S100A11, KRT23, DEPTOR, ABLIM1, CSTA, ZBED2, CTSZ, GBP2, CFH, PDGFD, GABRP, SPATS2L, CCN2, SLPI, NNMT, WASHC4, CFB, PGBD5,
GSTA1, NID2, PPP1R3C, OSBPL1A, SQLE, EFHD1, STC1, PHYH, LMO2, ANXA1, ID4, GLUL, DLK1, C3, FABP5, CFD, SCGB2A1, ASNS, TMEM176B, VLDLR, COBL, RFTN1, HIP1, CYB5R2, ARMCX2,
RBPMS, F2RL1, OLFML2A, DPYSL2, DSG3, SGCE, DHRS2, CYBA, CHIC2, FABP7, PIP, CDH1, FMO1, GRK5, EREG, LY6D, NTRK2, GPM6B, DOCK9, TMEM243, TNFAIP6, KRT5, CXCR4, P2RX5, NES,
MB, COL1A2, CHGB, TMT1A, CD9, LRRC17, KLK10, MAGEA3, SERPINA3, SNX7, PALLD, AEBP1, STX7, ACAT1, SNAI2, FSTL1, SERPINI1, RRAGD, THBD, RGS16, MID1, KRT14, IGFBP6, TIMM17B, MET,
H1-2, MARCKS, PEG10, TP63, PDGFRL, PLVAP, TRIP6, ACKR3, PAX5, SPATA20, GALNT3, GPRC5B, SOCS2, ARHGDIB, PDZK1, GATA6, IKZF1, IRAG2, ISG20, SPARCL1, H2AC6, SDC2, CRABP2, CPE, KANK1,
SLC30A1, POR, HEBP2, KRT6A, SH3BGR, PROM1, PLK2, RCAN1, PLS3, H1-0, SH3TC1, OPN3, MT1X, ELF5, CADM1, UPK1B, LRP2, TMEM176A, ST6GALNAC2, KLHL41, MBL2, GLA, MXRA5, SERPINA5, SPRR2B,
AHNAK2, GOLGA8H, PSMB9, H2BC12, NRCAM, CLEC3B, CD79B, UPP1, NMRK1, APOLD1, TRIM29, TUBA4A, MYL6B, CNTN1, SMAD3, ESR1, PLAAT3, QPCT, TTN, ZIC1, GALNT1, S100A8, GALNT7, SCGN, MALL,
FGFBP1, PPIC, MATN2, UGCG, MMP10, TUBB6, ECM1, RHOBTB1, ORAI3, CAPRIN2, SLC7A11, ADGRG1, TRPS1, AKT3, GUCY2C, PTPRD, SERPING1, TTC39A, ARMCX1, MXRA7, NME5, SCGB1D2, BGN, DDIT3, TBC1D9
